# Iloprost

Organism: Homo sapiens
Source: Enrichr library Proteomics Drug Atlas 2023
Set type: proteins whose abundance changes after treatment with a compound
Resource: https://www.nature.com/articles/s41587-022-01539-0

Up-regulated or higher (145):
GABPB2 POLR1D NME2 CFL1 KLF10 DCTPP1 ZSCAN20 SLC6A6 RPL4 PIP ALYREF DNAH12 GAPDHS SYT17 PCNP PTGES3 MDH2 UBE2G2 RPL14 TIMM17B RPL10 PAIP2 SEPTIN4 HNRNPU PREX1
RPL23 PSMA6 DNAH2 PHETA1 TUBB DDX3X SET DOCK3 PRDX1 TIMM10B FUNDC1 NAA50 GSTO1 SH3PXD2A HMGA1 SELENOI MRPL57 MRPS21 GEMIN6 TTLL4 EIF4E RPS20 HNRNPH1 MICOS10 UQCRH
RPL3L EIF4A1 PPIG ANGPTL4 HDAC5 PRMT1 PRX SDF2 HMGB2 RPL36AL H1-2 GREB1L EZR RNF145 RPS19 GAPDH CHCHD4 EHF H2AZ1 RPL26 RPS23 FCHSD2 NDUFA3 CCDC91 RPS10
HNRNPA1 GID8 PRG4 E2F7 TPM3 NRIP1 INPP5J YWHAH CPT1A SLC38A2 MIEF1 CILP2 RPL27 SASH1 PWWP2B H1-4 FLNA NPHP4 SPTBN4 ZNF700 CCDC9B PGAM4 H4C1 SLC25A20 PPP1R13B
NUCKS1 RPL34 ACAA2 SEMA6B COX4I1 ALG8 RAB27B RPS18 RPL17 MRPL34 ZNF721 RPS11 CLASP1 DYNLL2 AXIN2 MRPS18C ENO1 TACSTD2 PLA2G6 ANKRD13B BANF1 ILF2 EIF5A RPL13A PTPN18
DDX5 S100A6 EMP3 CPOX SP100 CFAP58 HNRNPC RHOC ALOXE3 ATP5IF1 BOLA2 TLL2 RSL1D1 RPS17 SNRPD1 RPE HSPA8 MIDN BRMS1 ZNF282

Down-regulated or lower (147):
- TNNI3 (troponin I3, cardiac type)
- TIMM9 (translocase of inner mitochondrial membrane 9)
- ZNF445 (zinc finger protein 445)
- ALKBH5 (alkB homolog 5, RNA demethylase)
- UPP1 (uridine phosphorylase 1)
- FICD (FIC domain protein adenylyltransferase)
- MED8 (mediator complex subunit 8)
- ABHD3 (abhydrolase domain containing 3, phospholipase)
- ARG2 (arginase 2)
- IFRD1 (interferon related developmental regulator 1)
- TMEM230 (transmembrane protein 230)
- NDFIP1 (Nedd4 family interacting protein 1)
- FLNB (filamin B)
- SERINC5 (serine incorporator 5)
- ATF6B (activating transcription factor 6 beta)
- ITGA6 (integrin subunit alpha 6)
- CCAR2 (cell cycle and apoptosis regulator 2)
- CA13 (carbonic anhydrase 13)
- EXT1 (exostosin glycosyltransferase 1)
- SLC39A4 (solute carrier family 39 member 4)
- PTPRB (protein tyrosine phosphatase receptor type B)
- BOK (BCL2 family apoptosis regulator BOK)
- SEMA3B (semaphorin 3B)
- ADCY6 (adenylate cyclase 6)
- IGFBP6 (insulin like growth factor binding protein 6)
- CCDC90B (coiled-coil domain containing 90B)
- TMEM184B (transmembrane protein 184B)
- LZTS1 (leucine zipper tumor suppressor 1)
- THBS1 (thrombospondin 1)
- ELOVL6 (ELOVL fatty acid elongase 6)
- ZBTB38 (zinc finger and BTB domain containing 38)
- KDELR1 (KDEL endoplasmic reticulum protein retention receptor 1)
- SLC1A4 (solute carrier family 1 member 4)
- SMARCC2 (SWI/SNF related BAF chromatin remodeling complex subunit C2)
- ZBTB4 (zinc finger and BTB domain containing 4)
- SGSM1 (small G protein signaling modulator 1)
- KIAA1210 (KIAA1210)
- PCDHGA10 (protocadherin gamma subfamily A, 10)
- ZNF197 (zinc finger protein 197)
- KCNN4 (potassium calcium-activated channel subfamily N member 4)
- TMPPE (transmembrane protein with metallophosphoesterase domain)
- KCNAB2 (potassium voltage-gated channel subfamily A regulatory beta subunit 2)
- STARD5 (StAR related lipid transfer domain containing 5)
- PGLS (6-phosphogluconolactonase)
- HBA1 (hemoglobin subunit alpha 1)
- MSANTD4 (Myb/SANT DNA binding domain containing 4 with coiled-coils)
- B3GALNT1 (beta-1,3-N-acetylgalactosaminyltransferase 1 (Globoside blood group))
- NOP16 (NOP16 nucleolar protein)
- PEX7 (peroxisomal biogenesis factor 7)
- NIBAN1 (niban apoptosis regulator 1)
- ATPSCKMT (ATP synthase c subunit lysine N-methyltransferase)
- GPRC5C (G protein-coupled receptor class C group 5 member C)
- ABHD18 (abhydrolase domain containing 18)
- ARSG (arylsulfatase G)
- HSPG2 (heparan sulfate proteoglycan 2)
- NAA38 (N-alpha-acetyltransferase 38, NatC auxiliary subunit)
- PHF1 (PHD finger protein 1)
- TRIB3 (tribbles pseudokinase 3)
- RETSAT (retinol saturase)
- SIGIRR (single Ig and TIR domain containing)
- TSPAN3 (tetraspanin 3)
- NPDC1 (neural proliferation, differentiation and control 1)
- ANGEL2 (angel homolog 2)
- BCDIN3D (BCDIN3 domain containing RNA methyltransferase)
- IL6ST (interleukin 6 cytokine family signal transducer)
- NRP1 (neuropilin 1)
- MSANTD3 (Myb/SANT DNA binding domain containing 3)
- IGSF8 (immunoglobulin superfamily member 8)
- NOMO1 (NODAL modulator 1)
- TMEM248 (transmembrane protein 248)
- C1QTNF3 (C1q and TNF related 3)
- TRMO (tRNA methyltransferase O)
- CCN2 (cellular communication network factor 2)
- F13A1 (coagulation factor XIII A chain)
- JAGN1 (jagunal vesicle mediated transporter 1)
- COL17A1 (collagen type XVII alpha 1 chain)
- ATF3 (activating transcription factor 3)
- TOR2A (torsin family 2 member A)
- PES1 (pescadillo ribosomal biogenesis factor 1)
- CCDC167 (coiled-coil domain containing 167)
- ATE1 (arginyltransferase 1)
- SERPINE1 (serpin family E member 1)
- PSMC1 (proteasome 26S subunit, ATPase 1)
- IL10RB (interleukin 10 receptor subunit beta)
- SYN1 (synapsin I)
- MARCKS (myristoylated alanine rich protein kinase C substrate)
- MED12L (mediator complex subunit 12L)
- TRIM35 (tripartite motif containing 35)
- FN1 (fibronectin 1)
- MCL1 (MCL1 apoptosis regulator, BCL2 family member)
- PGBD1 (piggyBac transposable element derived 1)
- TDRD9 (tudor domain containing 9)
- MIS12 (MIS12 kinetochore complex component)
- ABCD4 (ATP binding cassette subfamily D member 4)
- CHPF (chondroitin polymerizing factor)
- DMD (dystrophin)
- ABHD2 (abhydrolase domain containing 2, acylglycerol lipase)
- ATP8B3 (ATPase phospholipid transporting 8B3)
- DDX46 (DEAD-box helicase 46)
- PALB2 (partner and localizer of BRCA2)
- LAMC2 (laminin subunit gamma 2)
- BCL2L12 (BCL2 like 12)
- ZMYM6 (zinc finger MYM-type containing 6)
- GPATCH2L (G-patch domain containing 2 like)
- METTL22 (methyltransferase 22, Kin17 lysine)
- IGFBP5 (insulin like growth factor binding protein 5)
- SGCB (sarcoglycan beta)
- MFAP3L (microfibril associated protein 3 like)
- SESN2 (sestrin 2)
- SAXO6 (stabilizer of axonemal microtubules 6)
- SERPINI1 (serpin family I member 1)
- BBS9 (Bardet-Biedl syndrome 9)
- RNF185 (ring finger protein 185)
- TSPAN5 (tetraspanin 5)
- XRCC5 (X-ray repair cross complementing 5)
- PCLO (piccolo presynaptic cytomatrix protein)
- TMUB1 (transmembrane and ubiquitin like domain containing 1)
- ZNF428 (zinc finger protein 428)
- CAPZB (capping actin protein of muscle Z-line subunit beta)
- DNAH9 (dynein axonemal heavy chain 9)
- NT5E (5'-nucleotidase ecto)
- CCDC102A (coiled-coil domain containing 102A)
- CCDC158 (coiled-coil domain containing 158)
- CRIP1 (cysteine rich protein 1)
- GTPBP2 (GTP binding protein 2)
- RNF111 (ring finger protein 111)
- LIX1L (limb and CNS expressed 1 like)
- TBC1D13 (TBC1 domain family member 13)
- COL14A1 (collagen type XIV alpha 1 chain)
- PPP1R15A (protein phosphatase 1 regulatory subunit 15A)
- COPS4 (COP9 signalosome subunit 4)
- CDC26 (cell division cycle 26)
- ARHGEF4 (Rho guanine nucleotide exchange factor 4)
- ZNF431 (zinc finger protein 431)
- CD63 (CD63 molecule)
- NRXN3 (neurexin 3)
- LAPTM4A (lysosomal protein transmembrane 4 alpha)
- ARHGEF28 (Rho guanine nucleotide exchange factor 28)
- GALNS (galactosamine (N-acetyl)-6-sulfatase)
- NPEPL1 (aminopeptidase like 1)
- M6PR (mannose-6-phosphate receptor, cation dependent)
- REV3L (REV3 like, DNA directed polymerase zeta catalytic subunit)
- ZNF526 (zinc finger protein 526)
- ENSA (endosulfine alpha)
- RNASE4 (ribonuclease A family member 4)
- PPP2R5C (protein phosphatase 2 regulatory subunit B'gamma)
- BTBD3 (BTB domain containing 3)
